# 3hr carbamazepine

Organism: Rattus norvegicus
Source: Enrichr library TG GATES 2020
Set type: genes differentially expressed in rat or human cells and tissues after a compound
Resource: https://toxico.nibiohn.go.jp/english/

Genes (66):
Acot2 Aldh1a7 Angptl4 Cdc20 Cdca3 Cemip2 Chmp1b Crat Ctps1 Cyp17a1 Cyp4v3 Ednra Epha2 Galnt1 Gpatch4 Gpcpd1 Hsd17b6 Hsph1 Id2 Ip6k2 Kif20a Klf15 Klf6 Knstrn LOC102554026
Lpin2 Meox2 Micu2 NAIP3 Nop58 Nr1i3 Onecut2 P2ry2 Pabpc1l2a Parp4 Pdp2 Per2 Pgpep1 Pkdcc Plekhb1 Plekhf1 Polr1f Proser2 Rapgef4 Rasgef1b RGD1559600 RPS4L Rrs1 Sez6 Sgk1
Slc25a25 Smc2 Sorl1 Spc24 Srxn1 St6galnac4 Tsc22d3 Tuba4a Wdr3 Wdr43 Wwc1 Xk Ythdf2 Zfp385b Zfpm1 Zkscan1
